Experiment: KCNIP3 KO MOUSE GSE16874 CREEDSID GENE 1031 DOWN
Species: Mus musculus (genes given as human orthologs)
Database: ChEA3 benchmark signatures
Content: genes that go down after a single transcription factor is knocked out, knocked down or overexpressed (GEO study)

Genes (190):
DUSP2, ARHGAP26, EFHD2, MLLT3, PRXL2C, GRAMD4, TANC1, KLF2, SMYD2, PPIC, NHERF1, PACS2, MREG, SPRYD7, PDZD8, POLR1B, PLEKHA8, PARP1, PLCXD2, LAD1, CHD3, ADM, SLC15A2, KIF20A, BRPF3,
ZFPM1, SORL1, LXN, RER1, ITGA6, IGF2BP3, NSUN3, NELFA, ITPKB, TFPI, BUB1, PTTG1, DUSP6, PFN2, TSLIG3B, NPC1, POLG, GSTO1, MNDA, SH2B2, RRAS2, CEP290, KCTD1, PDE7A, VDR,
EXOSC1, INAFM1, ALDH9A1, KLHL42, NEAT1, GIMAP3P, THY1, RASGRP2, CISD3, PLBD1, H3C4, KYAT3, PER1, LATS1, SH3BGRL3, CD300LF, SMAD1, XKRX, LTA, TRIM32, CDK5RAP1, SERBP1, GEMIN4, ATP6V0E2, TOMM34,
HYCC2, UBE2L3, TMEM176A, IGHG3, CRHBP, RIOX2, EPHX1, AFG2B, NOC3L, SLC39A10, NUDT15, FAM167A, OIP5, GGA2, CCNB1IP1, EGR3, KLF10, DIS3L, FAM120AOS, SLC39A8, PTPN3, GAS5, ERCC6L2, PYHIN1, CBX6,
SNHG7, NBN, LSM1, TLR1, PRDX2, ST3GAL5, PUS7, MAN2B1, H3C7, GBP2, MGAT5, TTC27, MAP4K2, NDUFAF6, S100A6, ALAD, INSM1, SPDL1, PPWD1, XXYLT1, TANGO6, SCOC, TJP2, KLHDC1, PRR5,
SSBP2, THUMPD1, UCHL1, RPP40, NRROS, FMNL2, RNF149, SLC49A4, TRMT61B, JPT2, PI4KB, NFKBID, PINK1, DCP2, GBP7, TMEM68, EFCAB7, RALGAPA2, ZDHHC13, GOLT1B, IQCC, MCM8, NOC2L, DTWD1, GPCPD1,
RIOK2, TRMT6, HPDL, TUT4, HDDC3, NLRC3, SPRED1, FCMR, GCDH, SLAMF6, HEG1, DENND4C, NOP10, HS6ST1, CEP19, DBP, MGST2, CARM1, RGS18, NAP1L1, NOA1, CRYBG3, SBK1, MMACHC, POMGNT1,
KCTD14, SNRNP200, CHM, SPP1, IL27RA, FAM43A, ATPAF1, INTS4, RNPEP, SNAPC1, SLF1, SLC68A1, CCL22, POP4, GCSH
